# LJP006 MCF7 24H-canertinib-10

Organism: Homo sapiens
Source: Enrichr library LINCS L1000 Chem Pert
Set type: genes differentially expressed after treatment with a drug or compound
Resource: https://clue.io/

Up-regulated or higher (75):
- ABCB6 (ATP binding cassette subfamily B member 6 (LAN blood group))
- ABHD4 (abhydrolase domain containing 4, N-acyl phospholipase B)
- ALDOC (aldolase, fructose-bisphosphate C)
- AMDHD2 (amidohydrolase domain containing 2)
- ATP6AP1 (ATPase H+ transporting accessory protein 1)
- ATP6V0E1 (ATPase H+ transporting V0 subunit e1)
- ATP6V1D (ATPase H+ transporting V1 subunit D)
- BLVRB (biliverdin reductase B)
- BNIP3 (BCL2 interacting protein 3)
- COLEC12 (collectin subfamily member 12)
- COMT (catechol-O-methyltransferase)
- CORO1B (coronin 1B)
- CPT1A (carnitine palmitoyltransferase 1A)
- CTSA (cathepsin A)
- CTTN (cortactin)
- DDR1 (discoidin domain receptor tyrosine kinase 1)
- DUSP1 (dual specificity phosphatase 1)
- EDEM1 (ER degradation enhancing alpha-mannosidase like protein 1)
- FTH1 (ferritin heavy chain 1)
- FXYD3 (FXYD domain containing ion transport regulator 3)
- GAA (alpha glucosidase)
- GRN (granulin precursor)
- GSTA4 (glutathione S-transferase alpha 4)
- HMGCS1 (3-hydroxy-3-methylglutaryl-CoA synthase 1)
- HMOX1 (heme oxygenase 1)
- HPCAL1 (hippocalcin like 1)
- HSPB8 (heat shock protein family B (small) member 8)
- HTATIP2 (HIV-1 Tat interactive protein 2)
- IER3 (immediate early response 3)
- IL1R2 (interleukin 1 receptor type 2)
- LAMP2 (lysosome associated membrane protein 2)
- MAP1LC3B (microtubule associated protein 1 light chain 3 beta)
- ME1 (malic enzyme 1)
- MSMO1 (methylsterol monooxygenase 1)
- MVP (major vault protein)
- MXI1 (MAX interactor 1, dimerization protein)
- NDRG1 (N-myc downstream regulated 1)
- NEFL (neurofilament light chain)
- NEU1 (neuraminidase 1)
- NMRK1 (nicotinamide riboside kinase 1)
- NUCB2 (nucleobindin 2)
- NUPR1 (nuclear protein 1, transcriptional regulator)
- OBSL1 (obscurin like cytoskeletal adaptor 1)
- ORAI3 (ORAI calcium release-activated calcium modulator 3)
- PDZK1IP1 (PDZK1 interacting protein 1)
- PLD3 (phospholipase D family member 3)
- PLEKHB1 (pleckstrin homology domain containing B1)
- QPRT (quinolinate phosphoribosyltransferase)
- RAB26 (RAB26, member RAS oncogene family)
- RAB9A (RAB9A, member RAS oncogene family)
- RAP1GAP (RAP1 GTPase activating protein)
- RBKS (ribokinase)
- RNASE6 (ribonuclease A family member 6)
- RPS11 (ribosomal protein S11)
- SAT1 (spermidine/spermine N1-acetyltransferase 1)
- SERPINI1 (serpin family I member 1)
- SEZ6L2 (seizure related 6 homolog like 2)
- SFN (stratifin)
- SLC2A3 (solute carrier family 2 member 3)
- SLC67A1 (solute carrier family 67 member 1)
- SLC6A8 (solute carrier family 6 member 8)
- SLC7A11 (solute carrier family 7 member 11)
- SLC7A7 (solute carrier family 7 member 7)
- SORBS3 (sorbin and SH3 domain containing 3)
- SPATA20 (spermatogenesis associated 20)
- SQSTM1 (sequestosome 1)
- SULT1A1 (sulfotransferase family 1A member 1)
- TCTA (T cell leukemia translocation altered)
- TPP1 (tripeptidyl peptidase 1)
- TPST2 (tyrosylprotein sulfotransferase 2)
- TRDV3 (T cell receptor delta variable 3)
- TSKU (tsukushi, small leucine rich proteoglycan)
- VWA5A (von Willebrand factor A domain containing 5A)
- WBP2 (WW domain binding protein 2)
- YPEL5 (yippee like 5)

Down-regulated or lower (83):
- AP2B1 (adaptor related protein complex 2 subunit beta 1)
- APP (amyloid beta precursor protein)
- ARHGDIB (Rho GDP dissociation inhibitor beta)
- AUTS2 (activator of transcription and developmental regulator AUTS2)
- BIRC5 (baculoviral IAP repeat containing 5)
- CAV1 (caveolin 1)
- CCNA2 (cyclin A2)
- CCNE2 (cyclin E2)
- CCNF (cyclin F)
- CDC25A (cell division cycle 25A)
- CDC42 (cell division cycle 42)
- CDC6 (cell division cycle 6)
- CDK1 (cyclin dependent kinase 1)
- CEP55 (centrosomal protein 55)
- CHIT1 (chitinase 1)
- CILP (cartilage intermediate layer protein)
- CSE1L (chromosome segregation 1 like)
- DLGAP5 (DLG associated protein 5)
- DYNLT1 (dynein light chain Tctex-type 1)
- EFEMP1 (EGF-like fibulin extracellular matrix protein 1)
- EREG (epiregulin)
- FBXO5 (F-box protein 5)
- FHL1 (four and a half LIM domains 1)
- FOXC1 (forkhead box C1)
- GINS1 (GINS complex subunit 1)
- H4C3 (H4 clustered histone 3)
- HDGFL3 (HDGF like 3)
- HMGB1 (high mobility group box 1)
- HMGB2 (high mobility group box 2)
- HNRNPAB (heterogeneous nuclear ribonucleoprotein A/B)
- IGFBP5 (insulin like growth factor binding protein 5)
- IMPDH2 (inosine monophosphate dehydrogenase 2)
- INPP4B (inositol polyphosphate-4-phosphatase type II B)
- JUN (Jun proto-oncogene, AP-1 transcription factor subunit)
- KANK1 (KN motif and ankyrin repeat domains 1)
- KIF18B (kinesin family member 18B)
- KIF20A (kinesin family member 20A)
- KRT23 (keratin 23)
- KRT7 (keratin 7)
- LMNB1 (lamin B1)
- LOXL1 (lysyl oxidase like 1)
- LRRC17 (leucine rich repeat containing 17)
- MCM10 (minichromosome maintenance 10 replication initiation factor)
- MCM4 (minichromosome maintenance complex component 4)
- MELK (maternal embryonic leucine zipper kinase)
- MGP (matrix Gla protein)
- MKI67 (marker of proliferation Ki-67)
- MRTO4 (MRT4 homolog, ribosome maturation factor)
- MTHFD1 (methylenetetrahydrofolate dehydrogenase, cyclohydrolase and formyltetrahydrofolate synthetase 1)
- MYB (MYB proto-oncogene, transcription factor)
- MYBL2 (MYB proto-oncogene like 2)
- MYCBP (MYC binding protein)
- NCAPG (non-SMC condensin I complex subunit G)
- NFIB (nuclear factor I B)
- NOLC1 (nucleolar and coiled-body phosphoprotein 1)
- NR2F2 (nuclear receptor subfamily 2 group F member 2)
- NRIP1 (nuclear receptor interacting protein 1)
- ODC1 (ornithine decarboxylase 1)
- PAICS (phosphoribosylaminoimidazole carboxylase and phosphoribosylaminoimidazolesuccinocarboxamide synthase)
- PBK (PDZ binding kinase)
- PIK3R1 (phosphoinositide-3-kinase regulatory subunit 1)
- PLA2G2A (phospholipase A2 group IIA)
- PPARG (peroxisome proliferator activated receptor gamma)
- PSIP1 (PC4 and SRSF1 interacting protein 1)
- PTGER4 (prostaglandin E receptor 4)
- PUS7 (pseudouridine synthase 7)
- RRM2 (ribonucleotide reductase regulatory subunit M2)
- SCEL (sciellin)
- SCUBE2 (signal peptide, CUB domain and EGF like domain containing 2)
- SMAD3 (SMAD family member 3)
- SORL1 (sortilin related receptor 1)
- SOX4 (SRY-box transcription factor 4)
- SRM (spermidine synthase)
- SYNCRIP (synaptotagmin binding cytoplasmic RNA interacting protein)
- TAGLN (transgelin)
- TCF7L2 (transcription factor 7 like 2)
- TGFBR2 (transforming growth factor beta receptor 2)
- THBS1 (thrombospondin 1)
- TMPO (thymopoietin)
- TNC (tenascin C)
- TOP2A (DNA topoisomerase II alpha)
- UBE2C (ubiquitin conjugating enzyme E2 C)
- UPK1B (uroplakin 1B)
